Organism: Homo sapiens
Source: Enrichr library LINCS L1000 Chem Pert
Set type: genes differentially expressed after treatment with a drug or compound
Resource: https://clue.io/

Up-regulated or higher (32):
ACHE, AMT, AMZ2, ANK1, ANKRD12, ATP6V0C, AURKA, BBS4, CACNA1G, CD81, CDC42EP1, CDV3, CHD1L, CIB2, CIZ1, CLCNKB, CLN3, CLTA, CNDP2, CRISP3, CRK, EPB41L2, HIF1A, IFNA2, IL16,
MAN2B1, MVB12B, NET1, NQO2, RPL39L, SEC23A, ZC3H7B

Down-regulated or lower (25):
ALG8, ARFGAP1, ACAA2, CTTN, ESRRA, POLB, C6orf62, PIN1P1, APOC4, LEPR, ITGA7, ATRX, CALY, PROM1, COCH, ZNF589, LILRB3, AFF1, SRCAP, CCL17, RPP38, IMPDH1, CACNB2, PCLAF, IL27RA

Gene list: CPC016 NEU 24H-kn-93-10.0
